Organism: Homo sapiens
Source: Enrichr library L1000 Kinase and GPCR Perturbations
Set type: genes differentially expressed after knockdown, knockout, mutation or overexpression of the named gene
Resource: https://clue.io/

Up-regulated or higher (300):
WAPL ADAM18 DLGAP1 YTHDF2 HIC1 MTNR1B IGSF6 MECP2 TRIM5 GNL3L LTC4S TNNI3K RAD54L2 TECPR2 POU2F3 NPFF LOC100288594 ALX3 HESX1 MINAR1 ABRAXAS2 ELAC1 SMG6 NEK11 KPNA6
DHDDS LOC729164 BCL9 ELL ZNF614 NHLH2 PRRG1 SNX29 NCOR2 SLC6A16 MTCL2 DOCK9 NPPA MIF CLN8 ATG10 ABTB2 IFT54 RPL23 OXCT1 ZNF471 ZNF280B GRK4 PBRM1 SEC14L3
LOC100505870 ARHGAP26 PLEKHG3 TEDAR RREB1 IFT38 PIN1P1 LRRC75B TDRD3 ASCL3 PPP1R12B COX16 OR1F2P ZBTB22 PCDH11X RHO CNTNAP3B ST7L NPPC CPNE3 PLPP1 CDC42BPA ERC2-IT1 TBX6 PRMT2IP
LPA ACTR1A SNAPC3 L3MBTL1 QTMAN MLXIP C1orf50 SBF1 OR2B2 RBM8A GNA12 FCN2 KLF17P1 LINC02249 SLC24A1 EPB41L5 PAPOLG MTERF4 TRGV5 USP12 C10orf88 KCNJ14 WT1-AS RFX5 C2CD2
CSF2RA PTPN9 GABRA3 LOC441204 SLK RPL13A TMEM80 MEAF6 EPB41L4A-DT ADRA1A FRS3 LOC100507164 SOX12 ZBTB40 STK38L DGCR2 LOC647070 CDH22 SEC23IP TCP10L CCR6 VPS26A ASAH1 RPGR KIF17
LINC00588 GFOD3P IFNW1 RPL31 PLEKHA8P1 R3HDM1 CACNA1G OCLM ATP7A PPP1R8 ZNF778 IGHG1 SMAD5-AS1 PAIP1 TRIM8 FAF2 CST8 PLXDC1 PPIP5K2 SH3PXD2A MATN1 CD6 C14ORF56 ADGRE2 MAP4
RABL3 ZNF132 TSPAN2 KRT85 UBOX5 KIR3DS1 RUNX2 QTGAL PCDHA9 ZNF362 ZNF573 NUCLEOLIN LDHA MAP1A ZSCAN32 RASAL2 CNPY4 RPL12 ZNF668 CUL3 DNAI4 PDCD11 TRIO TMCO1 EIF2S1
RPS28 CCDC30 TIGD6 TNFRSF10D TRPC2 TP53AIP1 TNKS MYF5 ZMYM4 ZPR1P1 ANKEF1 ARMH3 RPL36AL MAGEA8 BBIP1 ZNF696 ZNF324 KIAA0408 MEAK7 PRAMEF10 LOC100131510 SEMA3D GALR1 TSPO2 DNAH17
URB1 SLC35A1 ASB1 ZFR BAZ2A SLAMF8 ZNF549 SPATA6L SCNN1G MYOC BTN2A3P PLA2R1 ARPIN AKAP17A ZNF234 NCOA4 PPP4R2 FAM204A NTRK3 ATP12A MAPK11 XIST CENPB TBX5 DPF3
KLK14 PRDM2 SIGLEC6 RPL35A FBXW10B CAPN11 CD5L CROCC GEMIN8 ALK ZBED4 ZHX3 DARS1 POU4F2 CEP104 HMGXB3 COX15 ACKR5 ZMYM6 ELP6 KDM4A MYCBP XPNPEP1 AAK1 SIRPB1
PKNOX1 UROD CFAP74 PMS2P4 SYN3 TEC OCRL ESS2 NHLRC2 PARVA SIM1 SMARCD1 NUBP2 MSH3 TMF1 AKAP4 HS3ST3B1 MMP20 POU6F1 PHF20 TM9SF3 FAM186A SCUBE3 LINC01963 ADGRF1
PMFBP1 PRKAG2 PTMA GTF2A1 MFAP3 ULK4 ZFP69B CDKL3 SCNM1 MTMR9 TAS2R10 CEP290 CACNA2D1 RIMS3 CTIF ZNF142 TBC1D29P MKRN7P KLHL35 AMOT ERICH1 CALD1 WRNIP1 CZIB IL37

Down-regulated or lower (300):
PPP1R3A, LOC100130354, HNF1A, PCDHB17P, LRRC3, LOC399904, DERA, KRT19, H2BC17, CDH20, CDON, H4C13, DIAPH3, TEF, PRY, DIO3, ST8SIA2, MELTF, PDX1, POLQ, TTTY2, KSR1, FGF22, GRIK4, PREX2,
PRKCG, ASIC2, RGR, RXRG, SCN4A, ENTPD2, C3orf36, WDR76, UCN, SUGP1, TBL1Y, MAPK8, AGAP2, ACOXL, FOXE3, OTOF, CACNB1, MRPS18C, JPH3, NAGLU, SHMT1, DRD3, CCL25, MLNR, GLRA3,
SRSF4, CDX2, ZNF821, GIPR, NPAP1, RPL3, CABP5, SOX14, TNP2, OR1E1, AURKC, ADAMTSL4, SLC49A3, PPP1R2, MAP3K10, TBC1D2, SLC22A17, RBP3, CDK13, GJA9, SCN2B, GUCY2C, RAN, H4C7, RGS12,
RAVER2, CATR1, OGFR, LY6G6E, PIWIL2, UTP18, FBXO22, PCDH11Y, ST14, MYH14, GH2, NUP85, SCAND2P, SLC5A12, PCDHA10, CABP2, RPL11, RAD51B, PFKFB4, ACE, SLC25A6, CHRNE, SLC28A2, MED25, CDKL5,
TAS2R7, HCRTR1, PRO2012, SLC35A2, TLE3, DMC1, LOC100131532, GOLGA6A, KIR2DL3, PYGO1, AVPR2, ANP32CP, MORC1, LHB, HTR1D, IDI2-AS1, ELOA2, BPESC1, EML2, NCAPH2, FAM182B, NR2F6, DLGAP2, PPP5C, BAIAP3,
EMX1, TMEM94, GLRA1, CGREF1, CHMP4A, TPT1, CDC14A, SLC25A3, LCOR, CENPO, ETV2, ASCL2, NCKIPSD, KNL1, KCNIP2, SPAM1, LGALS14, MTMR8, PCDHGB5, STAMBPL1, SIVA1, B3GALT1, HNF4A, LINC01565, OR3A1,
GPR75, NOS1, TCL6, N4BP2L2-IT2, MYO15A, CCDC82, SMAD6, MROH9, RORC, RNF31, OR11A1, ATG3, SQSTM1, RPS6, PPIAL4A, KRT36, TOB1, LOC100130331, OPRK1, ADGRV1, DLD, HNRNPD, TAAR3P, LINC00837, CRHR2,
NTN3, PPEF2, ZNF407, TINF2, SYCE1L, SLC9A3, ANKRD26, FOXB1, OR7E87P, DUS4L, MAPK8IP1, PDE6B, CNGB1, FAM215A, ALOX12, RBMY2FP, EXOC6B, TONSL, HRH3, FAM135A, SAP30BP, TTC22, TAS2R8, PAPPA2, RPL24,
AVP, SGCD, CCDC144A, MIA2, KCNJ9, GRIN1, TREH, FOXD2, SLC22A11, PKNOX2, P3H3, OR2J2, ARHGAP44, CFAP410, GNRHR, SLC13A2, COPB2, HDAC11, DELEC1, CRHR1, PLCB2, SLC5A4, LOC441601, VENTX, RCE1,
JAK3, SENP2, HOXD12, ATP8B3, LMTK2, BPNT1, OVOL1, ADCY10, CHST5, VRTN, SLC4A10, FMO6P, THAP9, SDF2, ETV3, ITPKA, LOC100127886, HR44, GJC2, PTTG2, TAF15, BRF1, INSRR, CACNA1E, ZXDB,
LINC01587, ARHGAP33, TUBA1C, BRME1, SERPINB13, LBX1, RARG, CCZ1, PDCD1, NECTIN1, MCF2L2, KCNK13, CEP97, CEP250, NEURL1, MAU2, HNRNPU, MPPE1, LOC1720, PBOV1, CHAF1B, TSBP1, APOL5, SMIM2, TADA2A,
ZFPL1, EFNA2, PPIA, SLC25A42, SIGLEC8, KCNJ5, TLX1, TMEM59L, NF1, SCNN1D, MYEF2, SPR, PPY2P, CRYBB1, H2BC11, EDA, RXFP3, RTEL1, GDF5, CD24, THAP3, AMHR2, ZNF335, IQSEC2, PTPRJ

Gene set: VRK2 knockdown 96h MCF7
